Set: LJP005 A375 24H-radicicol-1.11
Species: Homo sapiens
Database: Enrichr library LINCS L1000 Chem Pert
Set type: genes differentially expressed after treatment with a drug or compound
Resource: https://clue.io/

Up-regulated or higher (84):
- PEG3 (paternally expressed 3)
- PIR (pirin)
- DDB2 (damage specific DNA binding protein 2)
- HMOX1 (heme oxygenase 1)
- SMAP1 (small ArfGAP 1)
- IER5 (immediate early response 5)
- TFRC (transferrin receptor)
- ZMAT3 (zinc finger matrin-type 3)
- ASS1 (argininosuccinate synthase 1)
- CLU (clusterin)
- SLC39A8 (solute carrier family 39 member 8)
- HSPA1A (heat shock protein family A (Hsp70) member 1A)
- STEAP3 (STEAP3 metalloreductase)
- SLC2A1 (solute carrier family 2 member 1)
- SLPI (secretory leukocyte peptidase inhibitor)
- AKR1B10 (aldo-keto reductase family 1 member B10)
- BBX (BBX high mobility group box domain containing)
- FTH1 (ferritin heavy chain 1)
- SPR (sepiapterin reductase)
- TOB1 (transducer of ERBB2, 1)
- NUPR1 (nuclear protein 1, transcriptional regulator)
- GADD45A (growth arrest and DNA damage inducible alpha)
- SIK1 (salt inducible kinase 1)
- ALAS1 (5'-aminolevulinate synthase 1)
- RGS1 (regulator of G protein signaling 1)
- HSPA6 (heat shock protein family A (Hsp70) member 6)
- HSPA8 (heat shock protein family A (Hsp70) member 8)
- BAX (BCL2 associated X, apoptosis regulator)
- OSBPL9 (oxysterol binding protein like 9)
- HSPH1 (heat shock protein family H (Hsp110) member 1)
- P3H2 (prolyl 3-hydroxylase 2)
- JUNB (JunB proto-oncogene, AP-1 transcription factor subunit)
- ATF3 (activating transcription factor 3)
- SPP1 (secreted phosphoprotein 1)
- FOLR1 (folate receptor alpha)
- ALDOC (aldolase, fructose-bisphosphate C)
- SESN1 (sestrin 1)
- HSPB8 (heat shock protein family B (small) member 8)
- EPHX1 (epoxide hydrolase 1)
- LAPTM4B (lysosomal protein transmembrane 4 beta)
- SLC2A3 (solute carrier family 2 member 3)
- FAS (Fas cell surface death receptor)
- CTSZ (cathepsin Z)
- ODC1 (ornithine decarboxylase 1)
- WFS1 (wolframin ER transmembrane glycoprotein)
- SCPEP1 (serine carboxypeptidase 1)
- STOM (stomatin)
- BLVRB (biliverdin reductase B)
- HERC5 (HECT and RLD domain containing E3 ubiquitin protein ligase 5)
- SELENOP (selenoprotein P)
- FXR1 (FMR1 autosomal homolog 1)
- GCLM (glutamate-cysteine ligase modifier subunit)
- UCHL1 (ubiquitin C-terminal hydrolase L1)
- BNIP3L (BCL2 interacting protein 3 like)
- SLC39A14 (solute carrier family 39 member 14)
- QPRT (quinolinate phosphoribosyltransferase)
- AK4 (adenylate kinase 4)
- CHI3L2 (chitinase 3 like 2)
- RCN1 (reticulocalbin 1)
- NEFH (neurofilament heavy chain)
- ACKR3 (atypical chemokine receptor 3)
- IFRD1 (interferon related developmental regulator 1)
- GDPD5 (glycerophosphodiester phosphodiesterase domain containing 5)
- NXN (nucleoredoxin)
- TMEM45A (transmembrane protein 45A)
- RPS27L (ribosomal protein S27 like)
- DLK1 (delta like non-canonical Notch ligand 1)
- PHLDA3 (pleckstrin homology like domain family A member 3)
- TNFRSF10B (TNF receptor superfamily member 10b)
- TTC39A (tetratricopeptide repeat domain 39A)
- TRIAP1 (TP53 regulated inhibitor of apoptosis 1)
- ARG2 (arginase 2)
- FDXR (ferredoxin reductase)
- SLC38A1 (solute carrier family 38 member 1)
- TRIM22 (tripartite motif containing 22)
- PIK3C2B (phosphatidylinositol-4-phosphate 3-kinase catalytic subunit type 2 beta)
- BTG2 (BTG anti-proliferation factor 2)
- CDKN1A (cyclin dependent kinase inhibitor 1A)
- CHI3L1 (chitinase 3 like 1)
- HSPA4L (heat shock protein family A (Hsp70) member 4 like)
- ASNS (asparagine synthetase (glutamine-hydrolyzing))
- GCH1 (GTP cyclohydrolase 1)
- ME1 (malic enzyme 1)
- KRT15 (keratin 15)

Down-regulated or lower (134):
- ADH1B (alcohol dehydrogenase 1B (class I), beta polypeptide)
- AKAP12 (A-kinase anchoring protein 12)
- ALDH1A3 (aldehyde dehydrogenase 1 family member A3)
- ANO1 (anoctamin 1)
- APOD (apolipoprotein D)
- ARL4C (ARF like GTPase 4C)
- ASPH (aspartate beta-hydroxylase)
- AURKB (aurora kinase B)
- AXL (AXL receptor tyrosine kinase)
- CALD1 (caldesmon 1)
- CAMK2N1 (calcium/calmodulin dependent protein kinase II inhibitor 1)
- CCDC85B (coiled-coil domain containing 85B)
- CCNA2 (cyclin A2)
- CCNF (cyclin F)
- CD24 (CD24 molecule)
- CD74 (CD74 molecule)
- CDCA4 (cell division cycle associated 4)
- CDK1 (cyclin dependent kinase 1)
- CDK2 (cyclin dependent kinase 2)
- CEMIP2 (cell migration inducing hyaluronidase 2)
- CENPU (centromere protein U)
- CEP55 (centrosomal protein 55)
- CIRBP (cold inducible RNA binding protein)
- CLMN (calmin)
- COL4A1 (collagen type IV alpha 1 chain)
- COL4A2 (collagen type IV alpha 2 chain)
- COL5A2 (collagen type V alpha 2 chain)
- COL6A2 (collagen type VI alpha 2 chain)
- COL6A3 (collagen type VI alpha 3 chain)
- COL9A3 (collagen type IX alpha 3 chain)
- CPB1 (carboxypeptidase B1)
- CRIP2 (cysteine rich protein 2)
- CSGALNACT1 (chondroitin sulfate N-acetylgalactosaminyltransferase 1)
- CTBP2 (C-terminal binding protein 2)
- CXCL1 (C-X-C motif chemokine ligand 1)
- DCBLD2 (discoidin, CUB and LCCL domain containing 2)
- DCK (deoxycytidine kinase)
- DKK1 (dickkopf Wnt signaling pathway inhibitor 1)
- DUSP4 (dual specificity phosphatase 4)
- DUSP6 (dual specificity phosphatase 6)
- EDNRA (endothelin receptor type A)
- EMP1 (epithelial membrane protein 1)
- EPHA3 (EPH receptor A3)
- ERBB3 (erb-b2 receptor tyrosine kinase 3)
- EREG (epiregulin)
- ETV1 (ETS variant transcription factor 1)
- FABP4 (fatty acid binding protein 4)
- FARP1 (FERM, ARH/RhoGEF and pleckstrin domain protein 1)
- FHL1 (four and a half LIM domains 1)
- FOXM1 (forkhead box M1)
- GAS7 (growth arrest specific 7)
- GREM1 (gremlin 1, DAN family BMP antagonist)
- H1-0 (H1.0 linker histone)
- H1-10 (H1.10 linker histone)
- HLA-DMA (major histocompatibility complex, class II, DM alpha)
- HLA-DPA1 (major histocompatibility complex, class II, DP alpha 1)
- HLA-DPB1 (major histocompatibility complex, class II, DP beta 1)
- HLA-DRA (major histocompatibility complex, class II, DR alpha)
- HLA-DRB1 (major histocompatibility complex, class II, DR beta 1)
- HMGA2 (high mobility group AT-hook 2)
- HMGB1 (high mobility group box 1)
- IER3 (immediate early response 3)
- IFI16 (interferon gamma inducible protein 16)
- IGFBP3 (insulin like growth factor binding protein 3)
- IGFBP5 (insulin like growth factor binding protein 5)
- IGFBP7 (insulin like growth factor binding protein 7)
- IGHM (immunoglobulin heavy constant mu)
- INHBA (inhibin subunit beta A)
- INSIG1 (insulin induced gene 1)
- ITGAE (integrin subunit alpha E)
- JADE2 (jade family PHD finger 2)
- KHDRBS3 (KH RNA binding domain containing, signal transduction associated 3)
- KLF9 (KLF transcription factor 9)
- LAMB1 (laminin subunit beta 1)
- LEF1 (lymphoid enhancer binding factor 1)
- LIF (LIF interleukin 6 family cytokine)
- MAD2L1 (mitotic arrest deficient 2 like 1)
- MELK (maternal embryonic leucine zipper kinase)
- MGP (matrix Gla protein)
- MIA (MIA SH3 domain containing)
- MOK (MOK protein kinase)
- NES (nestin)
- NFIB (nuclear factor I B)
- NR2F1 (nuclear receptor subfamily 2 group F member 1)
- NR2F2 (nuclear receptor subfamily 2 group F member 2)
- NREP (neuronal regeneration related protein)
- NRGN (neurogranin)
- NRP1 (neuropilin 1)
- NTM (neurotrimin)
- NUSAP1 (nucleolar and spindle associated protein 1)
- OSBPL10 (oxysterol binding protein like 10)
- OXA1L (OXA1L mitochondrial inner membrane insertase)
- PDZRN3 (PDZ domain containing ring finger 3)
- PHLDA1 (pleckstrin homology like domain family A member 1)
- PLAT (plasminogen activator, tissue type)
- PLAU (plasminogen activator, urokinase)
- PLCB1 (phospholipase C beta 1)
- POSTN (periostin)
- PRSS3 (serine protease 3)
- PTPN12 (protein tyrosine phosphatase non-receptor type 12)
- PYGB (glycogen phosphorylase B)
- RAP1GAP2 (RAP1 GTPase activating protein 2)
- RFC3 (replication factor C subunit 3)
- RNF128 (ring finger protein 128)
- S100B (S100 calcium binding protein B)
- SERPINE2 (serpin family E member 2)
- SFRP1 (secreted frizzled related protein 1)
- SLC15A2 (solute carrier family 15 member 2)
- SNAI2 (snail family transcriptional repressor 2)
- SPARC (secreted protein acidic and cysteine rich)
- SPRY2 (sprouty RTK signaling antagonist 2)
- SPRY4 (sprouty RTK signaling antagonist 4)
- SRPX (sushi repeat containing protein X-linked)
- ST3GAL5 (ST3 beta-galactoside alpha-2,3-sialyltransferase 5)
- STX1A (syntaxin 1A)
- TACSTD2 (tumor associated calcium signal transducer 2)
- TGFBI (transforming growth factor beta induced)
- TGFBR2 (transforming growth factor beta receptor 2)
- THBS1 (thrombospondin 1)
- TIAM1 (TIAM Rac1 associated GEF 1)
- TIMP3 (TIMP metallopeptidase inhibitor 3)
- TLR4 (toll like receptor 4)
- TM4SF1 (transmembrane 4 L six family member 1)
- TNC (tenascin C)
- TNS3 (tensin 3)
- TOP2A (DNA topoisomerase II alpha)
- TRIB2 (tribbles pseudokinase 2)
- TRMT5 (tRNA methyltransferase 5)
- TSC22D1 (TSC22 domain family member 1)
- UBE2C (ubiquitin conjugating enzyme E2 C)
- VCAN (versican)
- WWTR1 (WW domain containing transcription regulator 1)
- ZCCHC24 (zinc finger CCHC-type containing 24)
- ZNF22 (zinc finger protein 22)
